# Staphylococcus aureus_human_bronchial epithelial BEAS-2B cells_GDS2606_microbe:135

Organism: Homo sapiens
Source: Enrichr library Microbe Perturbations from GEO
Set type: genes differentially expressed after infection
Resource: http://www.ncbi.nlm.nih.gov/geo/

Up-regulated or higher (226):
BASP1, NFE2L2, MACROH2A1, STC2, UBA2, VIM, SLC38A2, CLTA, TJP2, GINS4, SLC7A5, LASP1, CCNI, UBA1, GNG12, CCN1, TUBB4B, UBE2Z, COL4A1, ALDOA, UBE2NL, HNRNPA1, TPI1, ATP5F1C, DHX15,
ADGRG6, RIPOR1, RPS24, MYO1C, PFDN1, HINT1, USF2, ACTG1, FLNA, COL4A2, SLC38A1, PTBP1, PABPC3, PPP2CA, USP9X, NPM1, UAP1, NBPF15, RPS17, SUMO2, HNRNPAB, SGK1, GAPDH, KIF5B, ACTN1,
FN1, RPL39, EIF3CL, PITPNB, CCN2, ADAR, MATR3, TRMT5, ACTR3, MT1HL1, RPLP0, AKAP12, FBL, EIF1, TPM1, KIF18B, WDR26, SDHAP1, USP14, SRGN, NR2F2, NUCLEOLIN, DRG1, CAPZA1, ENTREP3,
RPL13AP6, MTCH1, MAZ, CLIC1, PEBP1, ATP6V0C, RSRP1, TUBB, VAPA, PHB2, ADAM9, CSRP1, HLA-A, RLIM, HGS, PNPLA2, SLC25A5, ACTN4, PCNT, RPS27, MYL6, POSTN, PFN2, CYP1B1, HIF1A,
PSMA1, PFKP, CPA4, YWHAQ, MYH9, GCLM, PEA15, RPLP0P6, LDHA, NPIPA1, EIF4G2, GNAS, NOTCH2NLA, PIEZO1, RPS23, R3HDM4, PRB1, GPRC5A, TRIM28, DDX46, ANXA2, PSMD1, B2M, KHDC4, MORF4L2,
NBPF14, SRSF5, GABARAP, CFL1, RTN4, NBPF10, PABPC1, TAGLN, CDC25B, PPP4R1, MAPRE1, TXNRD1, DKK1, RPL9, MIR21, BAG6, TPT1, FAT1, DIAPH1, RPS6KA4, CACNG4, FHL2, MIR1244-3, IGFBP7, RPL17,
PKM, KRT17, TUBA1B, CHMP5, RPL30, MAP1LC3B, VPS52, MYBL1, GANAB, RPL7A, GTF2IP1, TUBB3, EEF1G, SRSF2, DNMT1, ERBIN, KRT7, PGAM1, RPL23, ARPC3, PPIA, PRKAR1A, HLA-C, NOMO2, NPTN,
HSPA8, CCT5, OLA1, HNRNPA1P10, HSP90AA1, ALDH1A3, RAC1, STAU1, ACTB, LDHB, SLC25A3, HNRNPA2B1, DSP, RPS4X, PRR11, ARHGAP17, ARGLU1, METTL9, ATP5F1A, NAP1L1, HUWE1, IER3, LOC399491, LAMC1, ARL6IP1,
EEF1A1, ZMIZ1, JAG1, HSP90AB1, RPS3A, GADD45A, MT2A, PKD1P1, UBB, DSTN, YWHAB, LOC728825, CS, AMIGO2, TUBA1C, TGFBI, LIMA1, AGAP7P, EEF1A1P9, UQCRFS1, CEP170B, RHOBTB3, SFN, PRPF8, KPNB1,
HDGF

Down-regulated or lower (374):
ABCD3, ACTR2, ADNP, AKR7A2, ALG5, ANP32A, ANXA1, ANXA3, ANXA6, AP2M1, AP3S1, APMAP, ARL6IP5, ARL8B, ARPC1A, ARPC5, ATP5F1E, ATP5MC1, ATP5MF, ATP5PB, ATP6V1G1, AURKAIP1, BAG2, BANF1, BCAP31,
BEX3, BOLA2B, BSG, C5orf15, CCNB1, CCNG1, CCT2, CCT7, CDK4, CDK7, CDKN3, CENPA, CENPN, CFAP20, CIAO2B, CIB1, CIRBP, CKS1B, CKS2, CLIC4, CNIH4, CNN3, COA4, COX17, COX4I1,
COX6A1, COX6B1, COX6C, COX7A2, COX7B, COX7C, COX8A, CST3, CTNNB1, CTSV, CYP51A1, DAD1, DBI, DCTN3, DDT, DDX21, DDX39A, DEF8, DEPDC1, DERA, DERL2, DHX40, DHX9, DLD, DNAJC15,
DTYMK, DUT, DYNLL1, DYNLT1, ECI2, EIF1B, EIF2S2, EIF3G, EIF3H, EIF3K, EIF5A, ELOB, EMC6, ENOPH1, ERH, ERP29, ETFA, EZR, FAU, FDFT1, FDPS, FKBP3, FRG1, FTH1, FTL,
FXR1, G6PD, GBP1, GCSHP5, GLRX2, GMNN, GNB2, GNG10, GNG5, GNL2, GPI, GPN3, GPX4, GSTM3, GSTO1, GSTP1, GTF2A2, H1-2, H2BC12L, H4C3, HDAC1, HJURP, HMGB3, HNRNPH1, HPF1,
HPRT1, HSBP1, HSD17B12, HSP90B1, HSPA1A, HSPA1B, ID1, ID3, IDH1, IFNGR2, IGFBP6, ITGAE, ITGB3BP, JPT1, KARS1, KCTD12, KRT18, LAMP1, LAMTOR5, LAPTM4A, LGALS1, LGALS3BP, LIMS1, LIPA, LOC100129361,
LOXL1, LRRC59, LSM3, LSM4, LSM7, MARCKS, MCTS1, MEA1, MED21, MED28, MEST, MIF, MMUT, MRPL17, MRPL20, MRPL23, MRPL33, MRPL39, MRPL40, MRPL49, MRPS16, MRPS17, MRPS33, MSMO1, MYL12A,
MYL9, NCAPD2, NDC80, NDUFA1, NDUFA13, NDUFA2, NDUFA8, NDUFAB1, NDUFAF4, NDUFB1, NDUFB2, NDUFB3, NDUFB4, NDUFB5, NDUFC2, NDUFS8, NEDD8, NFU1, NME1, NNMT, NOP53, NPC2, NPM3, NRAS, NUCKS1,
NUTF2, PBK, PCNA, PDCD5, PDIA3, PDIA6, PFDN5, PFN1, PHB1, PIGK, PLAC8, POLR2J, POLR2L, POP4, POP5, PPIB, PPM1D, PPP1CA, PRDX1, PRDX4, PRDX6, PRMT1, PSMA3, PSMA5, PSMA6,
PSMA7, PSMB2, PSMB3, PSMB4, PSMB7, PSMB8, PSMB9, PSMC3, PSMD7, PSMG1, PSMG2, PTMAP5, PTTG1, PTTG1IP, PUF60, QDPR, RAB13, RAB32, RAB5C, RAB5IF, RACGAP1, RACK1, RAD51AP1, RHOB, RHOC,
RNASEH2A, RPA1, RPA3, RPL10, RPL11, RPL15, RPL18AP3, RPL28, RPL29, RPL32, RPL35, RPL36AL, RPL37, RPL39L, RPL6, RPLP2, RPS11, RPS13, RPS15A, RPS18, RPS19, RPS25, RPS27A, RPS9, RRAS2,
RTCB, RTRAF, RUVBL2, RWDD1, S100A2, S100A6, SARAF, SCD, SCP2, SDCBP, SEC24B, SEC31B, SEC61G, SEH1L, SERF2, SERPINH1, SETP4, SF3B5, SHLD2, SLC16A3, SLC25A6, SLIRP, SMC3, SNF8, SNRPB2,
SNRPD3, SNRPF, SOD1, SPTSSA, SQOR, SRSF3, SRSF7, SRSF9, SSNA1, SSR4, STARD7, STIP1, STOML2, STRA13, STT3A, TAF15, TAF9, TAX1BP3, TCEA2, TCEAL9, TECR, TFAM, TFPI2, TFRC, THAP12,
THOC7, TIMM13, TIMM23, TIMP1, TKT, TMA7, TMEM126B, TMEM160, TMEM258, TMEM59, TMSB10, TMSB4X, TMX1, TNFRSF12A, TNS3, TOMM22, TOMM6, TOMM7, TP53, TPM2, TRA2B, TRMT112, TSEN34, TSPAN5, TSPAN6,
TSPYL1, TUBA1A, TXN, TYMS, U2AF1, UBA52, UBE2C, UBE2E3, UBE2S, UBL5, UGP2, UQCR10, UQCR11, UQCRH, UQCRQ, USP25, UXT, VAMP7, VCAM1, YBX3, YWHAE, ZNF593, ZNF706, ZNHIT1

Study: GDS2606
